Gene list: cdx2 20696899 caco2 lof human gpl570 gse22572
Species: Homo sapiens
Database: Enrichr library TF-LOF Expression from GEO
Study: GSE22572
Set type: genes differentially expressed after knockdown, knockout, mutation or overexpression of the named gene
Resource: http://www.ncbi.nlm.nih.gov/geo/

Up-regulated or higher (1497):
LOC145783, FTL, CWC25, TMEM231, GIMAP2, DUSP23, SERTAD2, ANKRD19P, OGT, ATM, TMED10, PDGFRA, RABGAP1L, RARA, IGLC7, SDHAP3, CLRN3, ZFAND2B, DNAJC15, IZUMO1, MYO1A, FXYD7, KIZ, LOC729013, ZNF425,
RFLNA, EEF1B2, TMEM267, CCDC170, NIBAN2, SAFB2, LCORL, TESK2, FGF14-AS2, WDR89, ATG2B, KIRREL3, UCK1, PEX2, XRCC6, CHRM3, MFF, NSDHL, ONECUT2, GABPB1-IT1, ARHGAP17, FNIP2, TMEM242, RPRD1A, MARCHF1,
GM4952, LOC100506589, SALL4, CD9, MOSPD2, SNRNP200, SLC5A7, PITPNM2, MAP4K4, TOMM70, HIPK4, CNIH4, LOC100505978, RNPC3, MLEC, ABHD6, SULT1A1, ERC1, RAP1B, DENND4C, IRF5, DACT2, RNF41, CDC42EP3, TRAPPC2L,
KPNA3, FBXO10, ACKR3, FOXO1, IGBP1, PRKCQ, ZNF295-AS1, ACSL1, OR3A3, MDH1, PSMG3, ZNF160, ATG7, KRAS, ZNF25, NTF4, GNA11, NAPEPLD, NPAS2, HPGDS, EFCAB14, THOC1, JTB, USP48, FKBP2,
TBX19, KIAA1755, FATE1, RPGR, LIPH, LOC100506591, PRPF40A, SOX4, GSTA4, TUBB3, PAPOLG, UBA7, RERG, PFDN1, LTBP4, TSPAN12, TMEM86B, TM4SF5, TMPRSS4, USP31, MTUS2, PIEZO2, PLIN5, IFI30, GABRB2,
SSX3, RPL3, ZNF765, MIR214, TCF3, SLC35A5, NUDT6, ZNF502, TRIM36, ACVR2B, FZD1, TMEM147, GALNT1, RPS15, REG4, HPCAL1, RAB12, TTLL3, PIAS3, GET1, HEMGN, AGO1, BTD, TLR3, LRTM3,
PSMB9, SRP14, MIEF1, LDLRAD3, OR5G1P, MESD, SLX1A, RS1, NFKBIZ, MSI2, ACTR2, TBC1D4, MORF4L2, ADAT2, NECTIN3, MBTD1, LOC100507186, MTMR8, ABAT, FOXM1, LINC01620, PYHIN1, PSMB4, GSPT1, CDKL1,
NF1, ERLIN2, IGHV4-31, CNTN5, BLCAP, TRAF5, SMARCA1, NAALADL1, YJEFN3, H3C6, SPRR3, MLXIP, SYS1, RPL13A, PPIB, MRPS12, DYNLT1, MSX2, LAMA4, PANK4, CYB5R1, FGF13-AS1, PEG10, 1110051M20RIK, SYNRG,
LMF1, TRPS1, ZFAND1, RPL13, PCDHB1, SLC2A10, MAG, CBFB, EIF3E, SLC45A4, COG1, UBE2H, LOC286109, SHLD2, NEDD9, ARAP1, TMEM100, LOC284561, DCP1A, RPL31, TMEM161B, GNB1, EXOC3L4, AMD1, AP3B1,
DNAI4, PAPOLB, CSTF2, MAD2L2, ELF4, NR2F2-AS1, SPEN, ATRNL1, MAFK, SSTR2, S100A11, RPL37A, GPATCH3, CEP250, CLEC18C, FBXW4P1, ERP27, HSD17B4, FDPSP2, RBM41, CLDN1, AQP3, TAF1D, ATP6V0E2, DKFZP434F142,
ADAM19, MAP2K1, LOC283357, KAZALD1, FAM131C, SEC61B, ECHDC1, ANKRD65, PXMP4, PELI2, LZTS2, ZFP28, SDF2, SMIM29, NXPE4, ADM, SLC29A1, ITPR3, ACTB, MED13, MMRN2, EPHB2, PCDH17, DPYSL5, KIF18B,
TRIB1, UNC5B, REXO2, RB1CC1, ITPRIP, LOC100533712, TSPAN8, NDNF, TYSND1, YLPM1, RLIM, NSUN7, FAR2, PLOD3, PPP1CC, CBX6, SMNP, RPL17, ST8SIA1, WLS, TMEM67, DDI1, SCAMP3, KLK3, PRDM8,
KREMEN1, SIGLEC7, COPS6, IL6R, BCL9, PIGC, MPC1, SUCLG1, LINGO3, LOC100506676, CREBBP, LOC641776, PCDH9, TSPYL5, CD53, ARHGEF9, AARSD1, SYAP1, IL15, FOLR1, MOSMO, RANBP6, ANXA13, PAFAH1B1, TUBB2A,
EIF2S2, ABTB2, PIGV, HTR7, DRC1, FXYD3, POLR3H, MCFD2, ZNF22, CLK4, CDK17, ARHGAP27, NBAS, SACK1H, PTPN4, BAD, ZNHIT1, THAP9, SF3B1, FERMT3, KNG1, TBC1D25, VPS16, PDCD4, ADAMTS17,
CDH11, TPSAB1, GMCL2, TEX41, LOC728297, ARFGEF1, NAV2, CTPS1, ELOA, LPP, PARP12, A330008L17RIK, MGC2752, HDLBP, TSEN34, RYBP, NIPAL1, LMLN, TMEM167A, VPS52, SRCIN1, OSBPL3, KIAA0232, CRIPAK, CSNK1A1,
SNX5, MTRF1, LOC220077, AFG2B, SFTPC, PHKB, DYDC2, KRT5, CNOT3, PSMA2, C11orf71, CACNA1B, RIPOR1, RPS2, ASXL1, AOC1, NEDD8, RAB5B, ALDH1L2, DAPK3, ITCH, ACAA1, TMTC2, CX3CL1, PPP1R35,
TRAM1, CYP1B1, PPM1K, NDUFA10, FZD8, SDCBP, XDH, OAZ1, LYPD4, FARSA, OR1C1, MYRF, MALRD1, ZMYM2, GRIA4, SYNJ2, NOP53, LOC100506856, LMF2, CAPN9, KLHL35, WDR27, MMP28, WDR49, BANF1,
DFFA, GATA6, PRO1621, KLHL18, BCAT2, STAM, KGD4, RASAL2, LOC100131096, AP2M1, ZNHIT2, SMAD1, HOXB7, DBI, OGFR, IRF2, LOC100652999, TARDBPP1, TXNL4B, GPAT2, NQO2, CTSC, SHROOM1, TAF9B, LOC100286909,
CYP2A22, HMGA1P4, FAM174B, MAPRE3, FLJ20518, MAPDA, SLC9D1, ABTB1, TEPSIN, IGF2BP3, TIFAB, EMP2, TXNIP, PSMC3, ENPP3, SGK1, RTF2, VPS36, SLC9A2, SLC35C1, ACTN1, ASB2, RBM39, GBP1, PLEKHB2,
ADCY10P1, DELE1, LIPJ, CCDC150, LOC100288893, GPHRA, LUC7L3, ADAM9, FOXK1, WBP4, TG, MGAT2, PGAM1, LOC100996592, ESCO1, LOC100287813, RBM15, AAMP, DYNLRB2, ADGRL1, PDGFA, SLC29A4, THRB, MICA, GRIA3,
MYLIP, GNL1, ARPC1B, HES2, EVA1B, FBXO34, GHRLOS, LOC100507215, C11orf68, SLF2, TUBG1, SKP2, ATP5MG, GM4943, PI3, CHD9, ESR2, STARD6, GK5, BCO1, CENPN, TMEM25, PPP1R2, NFIB, TRRAP,
KITLG, PLAGL1, CAMLG, CFL1, GAPDH, CUL4B, LOC100505490, PADI2, DDC, NKD1, SPRY4, GIMAP8, FLJ11292, CYLC1, TLR2, CDK2, IGFBP6, CDC42EP2, ZNF224, MFSD8, CCNF, TSPAN16, PIGB, PNLIP, ZSCAN25,
PTPRM, PRR18, NR5A2, MISP, CD3G, NKTR, IKZF4, EIF3C, CTC1, ADGRF3, LARGE1, RALGPS1, AGPS, ZNF271P, CDKN2A, ENTPD4, MYH11, PKD1, NHERF1, BASP1, SEC24C, SMIM13, HNF1B, PNP, DNAJC22,
INSIG1, STARD7, FADS3, PAQR5, CYP2D6, RHEB, PLA2G7, AURKA, FTHL17, IGFBP7, GNA12, WNT5B, DPP4, KIAA1217, SMIM1, IFNA4, GALNT6, IRX2, TBC1D16, IKBKB, C5orf63, HSBP1, TESMIN, FBN3, NUP62,
DAPK1-IT1, LRGUK, KDSR, PODXL, SLCO1C1, DAZ3, EIF3L, TNIK, IFNA12, EGLN2, GTF3C1, ANXA2, CCDC85B, LSMEM1, HS2ST1, CPD, SPACA6, RIMBP2, PRR15L, DENND5B, TPR, E330009J07RIK, FSTL3, S100A10, TMED5,
PTH2R, DNAJC1, SNORD50B, GRB10, KAT7, BRDT, ADRB1, TBC1D1, PPP2R5B, PIEZO1, VDR, HADH, SH3BGRL3, MPP4, PIGY, TMEM38B, SARAF, RPL36A, ETHE1, IHH, CDH24, CIRBP, IRF9, LPCAT2, DDIT4,
OSTM1, NCR2, PDE4C, UBE2C, G6PD, SYT17, PEX3, UTRN, FEZF2, CPNE5, AIF1, SERGEF, ZNF879, GAS2, CRB3, WDR4, ZNRF1, PITX1, PIK3C2A, SCLT1, SERP2, TLCD5, PTP4A3, VWF, BTG3,
FUT9, TBC1D22B, LINC00518, PLCXD3, PPP2R5A, TANC2, LOC100507391, APLP2, VGLL1, SNAP25, RABIF, ANKRD11, SIPA1L2, TGIF2LY, CAV2, PRKAR2B, XYLT2, CIB1, DLG1, FREM2, SEMA4C, GLUD1, NLRP4, LOC100506314, CLBA1,
ACTR1B, GAS7, DCBLD2, TES, GGCX, PON2, DYM, ADTRP, MIR155HG, MYO5B, KCNJ16, STBD1, VANGL2, AHSG, SSTR5, SPATA31G1, SLC30A8, ZNF805, HS6ST3, NMT2, PHB2, LOC100506684, LOC100506874, LOC100506305, SLC6A2,
USP51, NLK, SLC11A2, NPNT, EXD2, CLEC7A, TMEM139, SEC23B, RPS6, SLC35B1, SHISA6, DPYSL3, TRIP10, MEGF10, IGF2, SUPT7L, NTRK2, GTSF1L, CFAP119, AQP4, PRSS23, UBE2D2, ADCYAP1R1, PRMT2, TMEM51-AS1,
CATSPERD, 1700071K01RIK, OR10A3, TCF4, ACR, LINGO2, PHGR1, ADRM1, TADA2A, GOPC, FAM20A, CHMP1A, GLUL, RAB18, CUTA, SAMD8, LOC374443, PANX1, TUT4, BZW1, MXI1, ARAF, TPP1, NDUFV2, PODXL2,
SLC16A11, ELOC, ADGRV1, SRPX2, C1orf87, DUSP1, GINM1, PTP4A1, NMNAT3, 6330549D23RIK, ABL1, FNBP4, SLC2A4RG, NR2C1, AKR1A1, THRSP, SLC2A13, LEPROTL1, ACTN2, MGST2, NAA60, PSMB3, AFAP1L2, TTC17, CAMK2D,
HMOX1, FITM2, SGCZ, MANF, RPS28, CLEC3A, PICALM, ZNF800, SNHG16, ATXN2, TRIP11, CEP41, SELENOO, ZNF280C, U2SURP, TBC1D7, CEP70, RPL22L1, CALCB, SYK, COX6B1, PAG1, ZNF703, RBPMS, SOCS2,
TMEM63B, IFNGR2, ANK3, ZNF518B, GPATCH2, ATP2A3, BRD10, SCGN, ZNF747, LOC338620, LMNB2, STMN2, DOLK, ZNF782, WSB1, ZSCAN2, HEPH, MGC2889, NKAIN4, LMO1, LOC728743, LVRN, FAM47B, EEF2, TBC1D3G,
FLJ25694, GDE1, DCTN1, CFL2, GPS2, SLC71A2, EPHA1, CFDP1, LOC595101, SCYL1, ZFP14, PLPPR3, PLEKHA8, FAM53A, WNT5A, RSL24D1, TRAPPC1, CLPP, PLS3, LINC00313, ZNF688, IPO7, SEC16B, DRD2, GATAD2A,
CMTM4, SH2B3, CCDC39, PCDHB19P, CALCOCO2, SORBS1, HCCS, ZMYND10, ABCC6, RPS18, TTC3, PSMC2, HSPG2, GLIS1, ADAM3A, TTC28, ANKRD40CL, JMJD1C, TRIM42, MAPRE2, TOM1L2, LOC100268168, ENTPD1, SLC26A2, PLGLB2,
PAPLN, MEG3, LDLRAD4, RFK, TFDP1, KRT19, PPP1R9B, AGA, PDE6B, ADCK5, PHACTR1, WNK1, GALT, CCND3, LOC100287331, PREX1, MAP1LC3A, CCDC61, TULP3, S100A9, DENND10, ANKRD42, LAMC1, CTNNAL1, RPL14P1,
PGBD4, NDRG1, CD36, FGFR2, SLC2A3, FZD4, IGK, SPDL1, PSMB8, USP32, SHROOM3, PHLDB1, DAD1, OTUB1, HAGLR, FBXL18, SLC35B3, MTA2, TECR, TMEM183A, BAIAP2L1, LINC00588, LIPA, TPD52L1, DHRS7,
RAP1A, BCL2L14, LOC219347, PRMT2IP, ECE1, BET1L, ZNF44, CCNA2, DCTN3, SH3GL1, KDELR3, PRXL2A, ETFB, RPA1, CXADR, SNRPB2, KIDINS220, RBP1, CMYA5, HEPACAM2, ZNF546, HABP4, PET100, TGFBR3, CACYBP,
FAM204A, BAMBI, CD151, POLH, FKBP1A, HHLA2, ANKRD20A8P, CCND2, ATP13A2, LOC100507190, UBE3C, ARHGAP1, CASP9, TWF1, UTS2, KCNN4, NCOR2, LONRF2, ARIH1, SPG21, MMD, IGFL2, SEPTIN2, PIGS, RP2,
EIF4G2, FARP1, ISM1, MOB3A, PHC3, NOMO3, AMFR, LINC00582, PDXK, AP2S1, CCDC106, JAK3, METTL15, LITAF, OVOL2, UBE2O, UBR3, LOC100505564, CXCL16, RBMS2, SBNO2, ARFGEF3, HYI, SMG1, ARHGEF1,
TFF2, GRIK3, THOC2, PLN, BATF2, SIAE, SOX6, ADD3, DNAJC21, EPG5, NCAPD2, LOC731157, RAB3B, PRPS1, ERG, SYNGR2, FBXO9, ANKS6, TSHZ2, DCXR, PSD4, SEPSECS, TTLL7, WSB2, MAN2A1,
TRBV24-1, CNST, ZNF540, CHRNA6, TFDP2, TMEM248, FAM9C, CYSLTR2, CCNJL, CDC27, EPSTI1, PLA2R1, PLAA, ARHGEF4, PFN1, CD2AP, GOLGA2P5, CDK11A, RGS6, CSNK2A1, PLA2G12B, ORMDL2, FNDC10, KLK13, KRT78,
LAYN, RCAN1, GPX5, CRTAP, TIMM44, KCNE3, CD300LG, PRRT1, MAP3K11, RNF4, COA8, CHD6, BEX1, PSME1, PDZRN4, TPT1-AS1, KMT5A, EMC8, FLRT3, PARD3B, SMG7, RALGAPA2, CNTN4, CELF2, ICA1,
ZFYVE21, CRLS1, LOC100506994, VAPA, KCNB2, OR2J3, GPNMB, OSBPL1A, USP6, FAM162A, RSBN1, FSBP, IL2RG, RBM14-RBM4, MARCHF8, DNAJB14, DNAH8, SLAIN2, LHX2, SLC25A35, NSMCE4A, RABEP1, KLF1, MTFR1, UBE2B,
XPR1, PDLIM5, IPO5, AK1, USP22, NAA40, LARP1B, ZNF581, AKT2, ANLN, UBXN2A, VPS13A, LOC100506130, EIF3H, SLC38A1, MAP3K12, CD84, WWC1, C3orf62, DLEU7, MRNIP, KRTAP3-1, CCAR1, OTOS, GPATCH2L,
CRACR2B, SMS, TSPAN13, GCLM, SH3GLB1, TOMM34, CHPT1, PRSS55, COPB2, MYC, BMPR2, MRO, DMRTB1, DIPK1A, ATF2, ANTXR1, CALM3, MUC5B, CMPK1, MED28, THSD4, RNMT, ARNT2, DNAH2, LYPLA2,
NET1, PPP3CA, SLFN13, PKDCC, RPS6KA5, LOC100507261, PDS5B, NTS, GET3, MAGIX, TPRG1L, MDM2, DENND4A, ACOX1, MBNL1, CD44, AKAP14, PABPC1, MIB2, GRAPL, STRN4, ITGB5, PCMTD2, MSRA, CRACDL,
DNAJB4, CACNB3, SPPL2B, MTHFD2, FOSL2, CLCA2, SLC25A6, PPAN, NUP50, DAB2, MGC12916, MYT1L, FOXP2, ADAM22, RPL15, UXS1, TRIM66, TM6SF1, FETUB, IRF1, GLRB, SCAF4, FAM50A, SREK1, MRGBP,
CHI3L1, ZNF671, ESD, LUZP6, ZHX2, TIMM17B, LOC286272, CLDN3, COL5A2, ADCY1, AZIN1, CNN3, LOC100287290, ELP6, PHGDH, TAPT1, HMGCS2, LRFN1, FBXO3, LINC00320, AACS, CACNA1E, TOB1, KNOP1, PRSS16,
LNP1, B3GAT3, NOL3, TNFSF14, LHX1, ZER1, LCN10, TBX4, UBL5, SYBU, CEP128, CYTIP, GMCL1, PWWP2A, DCAF10, SKIL, MKX, FLJ22536, FAHD2B, VIPR2, H2AC15, UGP2, PCBD2, FAM47C, SUSD3,
LINC00310, INPP1, C14orf132, BCAT1, PDE4D, IQSEC3, FAM135A, ASIC2, MAU2, ALDH1A1, ADAM8, ARF6, CTDSPL, ANKRD20A4P, SNHG6, CASC15, ADAMTSL1, LOC100506245, AIMP1, CERK, UBE2L6, OCR1, EPHX2, MSRB1, RASD1,
4933406M09RIK, LOC100507386, CNNM4, BMP7, HVCN1, LOC100506979, ZC2HC1B, LOC100505880, TUBA1B, COASY, CCDC18, B3GNT8, STARD4, ADGB, MYO1D, F2, SPAG9, PRRX2, ANKRD29, CCDC50, DUSP6, DIP2A, LAMP2, LOC100505903, NECTIN2,
ACP6, ARL4C, FGFR1, AMZ1, LOC100505649, EBF4, TCL6, ZNF350, TBCB, ABHD17A, B4GALT1, TAS2R5, RPL35A, CHCHD2, KRT71, COL12A1, EEF2K, PRADC1, FZD6, PTPRU, LOC388692, CADM3, ABHD13, IVD, CCSER2,
DCUN1D3, PHKA1, SSPOP, UROS, LAMA1, SLC39A4, HEMK1, VPS35, SLC37A1, OR14J1, RAPH1, TAGLN2, FBXL17, KIF5A, P4HA1, GPR137C, ORAI1, SPRING1, ARHGAP29, CALD1, ZNF384, CRISPLD1, FYRD1, PRKD2, MTFR2,
LOC100288939, MYL9, GOLGA2, ADORA1, EIF5, CTAGE1, AKAP8L, DNAJC24, P4HB, PEA15, POLR1D, RPLP2, NODAL, LURAP1, NSD1, SMAP2, PFKFB3, ACSS3, MTAP, PROK2, WASF1, DTX2, GSTP1, NUP42, ANO1,
TMEM245, SEPTIN9, DPYSL2, LOC100505555, TMEM47, TGIF1, CIAO1, TOX3, ARHGAP8, KCTD19, RREB1, SLC7A2, KCNIP3, TELO2, LRRN4, CTIF, UBR1, PPP2R2C, CEP68, EHD1, SLC35F6, ARHGEF12, SNTB2, TIMM23, CD80,
PEX5L, DUS2, ZNRF2, ASRGL1, BTNL2, LOC100506125, GOLGB1, PRR5, LOC100533669, DPM2, TMEM161B-DT, TLN1, FEZ2, EPB4.1L5, MIPEPP3, TYRO3P, OPTC, LRRC2-AS1, LOC389834, CIDEC, MAPK15, PDLIM1, ZMIZ2, SP100, CSTL1,
SLC10A2, HCAR1, SLC19A4P, ANKRA2, DENND11, HOXC6, ZSCAN30, GOLIM4, AKIP1, OLFM2, MYOF, GDI1, SCN11A, FKBP11, ZNF767P, SLC30A1, EPHA6, DMD, PITX2, GIMAP5, CTDSP2, SLMAP, PFKP, SPOPL, FECH,
PHKG2, DNAJC27, CAPZB, SNHG5, SNORA68, SLC16A7, LRRC8E, PERP, HDAC10, KRT18, YY1, ZNF250, ACO1, ITPRIPL2, TMEM9B, PRPS2, PCYT2, IKBKE, LOC100507237, RBM4, BMS1P18, LOC728769
